Set: LJP007 HA1E 24H-BIX-02189-10
Species: Homo sapiens
Database: Enrichr library LINCS L1000 Chem Pert
Set type: genes differentially expressed after treatment with a drug or compound
Resource: https://clue.io/

Up-regulated or higher (66):
APOBEC3B, APOBEC3G, AQP3, ASNS, ASS1, BANK1, BBOX1, BEX3, CALB1, CBR3, CBS, CDKN1A, CHGB, COBL, CYFIP2, CYP51A1, DCUN1D4, DDIT4, DHCR24, EGF, EIF4B, EIF4EBP1, ENPP2, FDFT1, FST,
HERPUD1, HLA-DQA1, HMGCS1, HSD17B11, IDI1, IFITM1, IFITM2, LDLR, MAGEA3, MAGEA6, MICB, MSMO1, MTHFD2, NPR3, NTS, NUPR1, PAWR, PCK2, PDZK1, PEG10, PHGDH, PIR, PLK2, POSTN, PSAT1,
PSMB9, PSPH, PXMP2, RAB21, RBBP8, S100A2, SCGB1D2, SGCE, SLC7A11, ST6GALNAC2, TACC1, THBS1, TNNT1, TXNRD1, UGT2B28, ZNF331

Down-regulated or lower (68):
- CCL20 (C-C motif chemokine ligand 20)
- EFNB2 (ephrin B2)
- TSPYL5 (TSPY like 5)
- PRKCH (protein kinase C eta)
- MICAL2 (microtubule associated monooxygenase, calponin and LIM domain containing 2)
- RNASE4 (ribonuclease A family member 4)
- ANGPTL4 (angiopoietin like 4)
- SERPINA3 (serpin family A member 3)
- NRN1 (neuritin 1)
- MGLL (monoglyceride lipase)
- ELK3 (ETS transcription factor ELK3)
- PRDX4 (peroxiredoxin 4)
- FLRT2 (fibronectin leucine rich transmembrane protein 2)
- LYZ (lysozyme)
- ALDH1A3 (aldehyde dehydrogenase 1 family member A3)
- CYTH1 (cytohesin 1)
- DNAJB6 (DnaJ heat shock protein family (Hsp40) member B6)
- MYO10 (myosin X)
- PCSK1 (proprotein convertase subtilisin/kexin type 1)
- SLC2A1 (solute carrier family 2 member 1)
- HSD11B1 (hydroxysteroid 11-beta dehydrogenase 1)
- DPYSL3 (dihydropyrimidinase like 3)
- TNC (tenascin C)
- MT1M (metallothionein 1M)
- NPY (neuropeptide Y)
- IGFBP3 (insulin like growth factor binding protein 3)
- F3 (coagulation factor III, tissue factor)
- VWF (von Willebrand factor)
- SERPINE1 (serpin family E member 1)
- TCF4 (transcription factor 4)
- AP2B1 (adaptor related protein complex 2 subunit beta 1)
- TSPAN13 (tetraspanin 13)
- IL1R1 (interleukin 1 receptor type 1)
- S100A8 (S100 calcium binding protein A8)
- MEF2C (myocyte enhancer factor 2C)
- PLOD2 (procollagen-lysine,2-oxoglutarate 5-dioxygenase 2)
- EFEMP1 (EGF-like fibulin extracellular matrix protein 1)
- NDRG1 (N-myc downstream regulated 1)
- TGM2 (transglutaminase 2)
- BZW2 (basic leucine zipper and W2 domains 2)
- P4HA2 (prolyl 4-hydroxylase subunit alpha 2)
- PMM2 (phosphomannomutase 2)
- CXCL8 (C-X-C motif chemokine ligand 8)
- ITGA5 (integrin subunit alpha 5)
- IER3 (immediate early response 3)
- PLA2G2A (phospholipase A2 group IIA)
- PECAM1 (platelet and endothelial cell adhesion molecule 1)
- DHRS3 (dehydrogenase/reductase 3)
- SOX11 (SRY-box transcription factor 11)
- PSRC1 (proline and serine rich coiled-coil 1)
- EPHB2 (EPH receptor B2)
- ENC1 (ectodermal-neural cortex 1)
- ALOX5AP (arachidonate 5-lipoxygenase activating protein)
- NDP (norrin cystine knot growth factor NDP)
- TMEM45A (transmembrane protein 45A)
- SPAG4 (sperm associated antigen 4)
- ASPH (aspartate beta-hydroxylase)
- SRPX2 (sushi repeat containing protein X-linked 2)
- DKK3 (dickkopf Wnt signaling pathway inhibitor 3)
- CFH (complement factor H)
- NT5E (5'-nucleotidase ecto)
- KLHDC10 (kelch domain containing 10)
- TM9SF3 (transmembrane 9 superfamily member 3)
- SEMA3C (semaphorin 3C)
- SLC16A3 (solute carrier family 16 member 3)
- TMEM100 (transmembrane protein 100)
- ADGRL2 (adhesion G protein-coupled receptor L2)
- BNIP3 (BCL2 interacting protein 3)
